Organism: Mus musculus
Source: Enrichr library RummaGEO DrugPerturbations 2025
Set type: genes differentially expressed after treatment with a drug or compound
Resource: https://rummageo.com/

Down-regulated or lower (14):
- Stam2 (signal transducing adaptor molecule (SH3 domain and ITAM motif) 2)
- Tmod3 (tropomodulin 3)
- Spice1 (spindle and centriole associated protein 1)
- Flvcr1 (feline leukemia virus subgroup C cellular receptor 1)
- Ovgp1 (oviductal glycoprotein 1)
- Chuk (conserved helix-loop-helix ubiquitous kinase)
- Thap2 (THAP domain containing, apoptosis associated protein 2)
- Stx12 (syntaxin 12)
- Ankrd10 (ankyrin repeat domain 10)
- Nipa2 (non imprinted in Prader-Willi/Angelman syndrome 2 homolog (human))
- Mier1 (MEIR1 treanscription regulator)
- Pcgf6 (polycomb group ring finger 6)
- Snrnp48 (small nuclear ribonucleoprotein 48 (U11/U12))
- Ezh2 (enhancer of zeste 2 polycomb repressive complex 2 subunit)

Gene list: GSE189653,GSE203344 4 V 1 FLUOXETINE MOUSE
Study: GSE189653, GSE203344
